Organism: Homo sapiens
Source: Enrichr library LINCS L1000 Chem Pert
Set type: genes differentially expressed after treatment with a drug or compound
Resource: https://clue.io/

Up-regulated or higher (33):
ABCC6 ARF6 ARHGAP11A ATP6V0C C2CD2 CCND2 CMKLR1 DNAJB4 EPHA3 ITGB1BP1 KLHL35 MAP2K2 MEIS3P1 MTMR7 NBR1 NCR3 PGGT1B PPP1R14B PRY PTPRF REX1BD TSPAN3 ZNF783 ZNF787 ZNF79
ZNHIT2 ZNHIT3 ZNHIT6 ZNRF4 ZP2 ZRSR2 ZSCAN12 ZYX

Down-regulated or lower (10):
- APBA1 (amyloid beta precursor protein binding family A member 1)
- ATP2B4 (ATPase plasma membrane Ca2+ transporting 4)
- BDH2 (3-hydroxybutyrate dehydrogenase 2)
- CGREF1 (cell growth regulator with EF-hand domain 1)
- CHRNB1 (cholinergic receptor nicotinic beta 1 subunit)
- DENR (density regulated re-initiation and release factor)
- EPOR (erythropoietin receptor)
- FRS2 (fibroblast growth factor receptor substrate 2)
- GARRE1 (granule associated Rac and RHOG effector 1)
- ITGA2B (integrin subunit alpha 2b)

Gene list: CPC015 MCF7 6H-pregnenolone succinate-10.0
